# CPC013 HT29 6H-BRD-K74133369-10.0

Organism: Homo sapiens
Source: Enrichr library LINCS L1000 Chem Pert
Set type: genes differentially expressed after treatment with a drug or compound
Resource: https://clue.io/

Up-regulated or higher (22):
CDH3 APOE ADH5 MNAT1 TCERG1 CASP10 ANKRA2 RBM15B CYP2W1 SNCA ASRGL1 CCL25 TRIM13 DCAF10 CEP76 PPP1R14B MVB12B GYS1 RRP8 HSD17B11 GABRR2 NOTCH1

Down-regulated or lower (3):
- ZNF10 (zinc finger protein 10)
- IGFBP3 (insulin like growth factor binding protein 3)
- SKIC2 (SKI2 subunit of superkiller complex)
